Organism: Homo sapiens
Source: Enrichr library Sciplex Drug Perturbation Signatures 2025
Set type: genes differentially expressed after treatment with a drug or compound
Resource: https://jaspar.elixir.no/

Up-regulated or higher (500):
MACROD2, ANKIB1, NDUFA13, SFMBT2, MED12L, SLC2A10, ANXA7, SERBP1, SLC7A2, EDF1, RNF168, RPS16, GMDS, TBC1D30, SSR3, GMPS, GFPT1, KRCC1, LY6E, CPLANE1, SCAF8, FYCO1, EMCN, COPB2, LRRC58,
CSNK1E, FAM120A, PUM2, LAGE3, NMRAL1, SSH1, KRT18, ACTR2, CALCOCO1, GNGT1, RGS6, MAP3K7, ATF7IP2, TMEM258, FBP1, RAD51B, ATP8B1, CST3, CALM2, AK3, PPM1D, SLCO3A1, PTPRF, AAGAB, SUMO1,
CLPX, ANKRD12, USP32, DCAKD, CLPTM1, GREB1L, TTLL10, THSD4, SSR2, CYP1B1, PDLIM5, EEF1A2, ARTN, TM9SF2, PDPR, BCAS3, RPL6, MTDH, UBL4A, FBH1, CERS4, MAP3K3, LLGL2, USP42, SMURF2,
ZNF586, ARPP19, DCTN1, RAD54L2, RBM6, ATP6V0D1, FXYD3, VEZT, MAPKAP1, BID, CCDC148, DLG1, GNAI2, NKTR, POLH, CNNM2, ZMYND8, DCP2, NINJ1, PTPN2, PCSK2, PFN1, MYOF, KDM6A, MPHOSPH10,
TMPRSS4, DDB2, AKAP11, DSCAM, ANAPC16, SYNE2, IRS1, CMBL, ZDHHC7, SCAI, KDM5B, RPS12, SCCPDH, COX7A2, ARPC5, TESMIN, TBCA, CEP89, MARCHF7, PARD3, ZNF609, ASXL2, MYL6, PRKAR1A, MYO10,
PUF60, DHCR7, AP1M2, RAD9A, SETD2, MAST4, RER1, INSIG1, DENND4A, FLOT2, CA2, UBE2A, LRBA, GLTP, LRCH1, PLXNB2, SPOPL, SLC24A3, RNGTT, ZFAND3, KIF13A, HS3ST3A1, AKAP9, CYRIB, ATXN7,
UBE2I, IDH3G, PALB2, NOXA1, CCDC6, PSMA4, JARID2, YWHAB, SPAG9, NCAM2, CRTAP, PHF3, FAM234A, TSPAN17, UBE2D2, DCAF10, EP400, PRKD2, RPS14, PA2G4, GTF2H3, NEDD9, ERBB4, BTBD7, ERBB3,
SDC1, TM7SF2, PSMD6, TRAM1, THEM6, MCC, AK1, GIPC1, ZNHIT1, NUSAP1, ARID4A, GAPDH, NUP210L, MAN1A2, PROC, DOCK6, GTF3C1, UBC, CTDSPL2, WDR59, COBL, MAX, RXRA, PARD3B, RNF115,
PPM1H, RBMX, SCN8A, PNKD, MPG, OSTM1, LAMP2, AMZ1, SFPQ, MIB1, TRIM33, HIPK1, UBR4, JMY, ATXN7L3B, CCT5, PPP1CA, WDR20, SLC3A2, YME1L1, GPR137C, AKAP8L, KTN1, TMBIM6, GPATCH2L,
GNAS, USF3, MAVS, CNPY3, CNIH1, CDC42BPA, ZMYM2, PYGB, PXDN, RTN3, DSTYK, RPS17, TAOK1, PLXDC2, SUMO2, ACIN1, R3HDM2, RAB14, SLC25A2, MYL12B, GPHN, VRK1, ATP5F1E, SLC25A21, SCAMP2,
DCAF5, NDUFB11, SYT1, LGALS3, CCSER1, TOP1, ELMOD3, STX8, MRPL13, ATOX1, EGFL7, NDRG3, TTC3, DDB1, DAND5, URGCP, TACSTD2, TDRKH, ADRM1, CALCR, VPS13C, VAV3, EVI5, CNKSR3, COX4I1,
FBXL20, ARHGEF7, ENSA, RABGAP1, DNAJC9, UBAP2L, ARB2A, ATRAID, ATOSA, DTNBP1, SNX10, LYPD6B, BUD31, EMC2, NRCAM, COP1, ITFG1, CNNM4, C1QBP, HSPA9, RPS15, BAZ1A, HELZ, B3GALNT1, ANO10,
PGR, GLCCI1, HEATR5B, GOLGB1, DTNB, TGOLN2, ADCK5, HNRNPK, PRKG1, FAM13B, CARHSP1, SGMS1, TYW1B, KPNA6, RARA, NFE2L2, ELF4, TMED8, UBB, FOXK2, CS, MARCHF6, YTHDF3, CHURC1, EIF3B,
ZSWIM5, APPBP2, RPL15, TMEM64, ZBTB4, KRT8, ASH1L, ERG28, FOXN3, SPPL2A, KMT2A, TPI1, RCOR1, ALCAM, RC3H1, IP6K2, INVS, ATP2B1, DIDO1, AFTPH, AHNAK, RAD23B, GDE1, CHLSN, ABCC5,
NPAS3, RDX, COX8A, DDOST, MLLT3, PIGL, CKAP4, SNX27, ATP5F1B, GTF2IRD2B, CUL4B, ZDHHC5, ZKSCAN1, FREM2, CRK, TRPS1, MDM2, LAPTM4B, HERC2, SSR1, BMPR2, ADNP, CDV3, PCYOX1, SH3D19,
MALRD1, NCOA2, SEPTIN7, CALM1, PIK3CB, PKP4, EFCAB14, PGCKA1, SYTL2, CLIC3, TUBA1C, NPLOC4, SLC37A1, AP1G1, AKT1, UBE2E1, GRINA, ZER1, XBP1, HSPB1, SEPHS2, ZIC1, SSBP2, AGPAT3, TMC4,
STARD13, RUFY1, MRPS18B, ULK1, GNA13, GNB2, SLC6A14, HNRNPC, ESR1, CTNND2, DPYD, KLHL36, ABL1, ABHD18, PPDPF, SIPA1L1, ABR, RPS27, MYO5C, ATP5F1C, S100A10, RBM47, KRT19, TK1, UBE2H,
RPS27L, GOLGA2, TMEM238, NPNT, MB21D2, APOD, TTC23, MINDY2, RBM33, REV3L, RHOBTB3, SDK1, TMEM150C, STK40, PSME1, NAV3, SSBP4, EP300, PUM1, GAN, ARFGEF1, TBC1D15, TOP2B, PI4KA, RPL12,
ZDHHC12, COPS6, KCMF1, UBE2E2, RYBP, PHC3, TMSB10, IST1, XIAP, SLX4IP, EPHA6, ETF1, VPS53, CYP20A1, ANAPC1, BLTP3B, CXXC5, CAPN1, COPA, CCDC170, MORC3, ATF7IP, SECISBP2L, DPM1, ARFGAP2,
HRNR, ARHGDIA, CSDE1, ARIH1, SUPT6H, RAB29, SPIDR, CERS6, ATXN7L1, IGSF3, GATAD2B, CIAO1, DZIP3, DNM2, KANK2, ERLEC1, TUBB4B, EVL, TACC3, NINL, OSGIN2, RAB11FIP3, COPE, ATP6V1H, TBC1D9B

Down-regulated or lower (498):
ABCC3, ABI2, ACACA, ACSL3, ACTG1, ACTN1, ACTN4, ACVR1, ADGRV1, AGAP1, AGO3, AGR2, AGTPBP1, AHI1, AIFM1, AK8, AKAP1, AMBRA1, ANKRD11, ANP32B, ANXA4, AP3B1, APBB2, AREG, ARFGEF2,
ARHGAP1, ARHGAP26, ARID4B, ASAP1, ASAP2, ASCC3, ATAD2, ATG7, ATXN1, ATXN2, B4GALT1, BANP, BASP1, BAZ1B, BAZ2B, BCAP31, BCLAF1, BCR, BMP7, BPTF, BRAT1, BRD2, BRD4, BZW2, CA8,
CACNA1D, CACNA1H, CACNG4, CADM1, CAMK1D, CAMSAP2, CANX, CAPZB, CARMIL1, CASK, CASP2, CBX5, CCDC88C, CCN5, CD9, CDC25C, CDK5RAP2, CDR2, CENPB, CENPE, CGGBP1, CHD1, CHD3, CHRNA5, CLDN4,
CLIC4, CLOCK, CMC2, CMSS1, CNOT6, CNOT8, CNOT9, CNST, COL4A5, COPS3, COX6C, CRIM1, CRIP2, CRKL, CSE1L, CTCF, CUEDC1, CUL3, CUX1, CYB561, DAAM1, DCAF7, DDX56, DDX6, DGKH,
DHDDS, DIPK2A, DNAJC1, DNMBP, DNPEP, DRC8, DSG2, DSPP, DTNA, DYNC1H1, EEF1B2, EEF2, EFNA5, EIF2A, EIF2AK2, EIF3A, EIF4G1, EIF4G3, ELOF1, ELP2, EMC3, EMP2, EPB41L2, EPHA4, EPN2,
EPRS1, ERH, ESRP1, ETFA, EXOC6B, FAM222B, FANCD2, FASN, FBXL17, FBXO11, FBXO34, FHIP2A, FHIT, FLNB, FNBP1, FOXK1, FOXO1, FOXO3, FUT8, GABPB2, GAK, GALNT2, GCH1, GFRA1, GFUS,
GLG1, GMEB1, GNPNAT1, GPATCH8, GPC6, GPRC5A, GRAMD1A, GREB1, GRHL2, GULP1, H1-10, HAUS1, HDHD3, HDLBP, HECTD4, HIF1A, HIP1, HIVEP1, HMGB1, HNRNPA2B1, HOMER2, HPCAL1, HSP90AA1, HSP90AB1, HSP90B1,
HSPA5, IBTK, IFI6, IGF1R, IGFBP4, INPP4B, ISG20L2, ITGAV, ITGB1, ITGB6, ITSN2, JAK1, KAT6A, KAT6B, KCTD3, KDM3B, KDM4C, KHSRP, KIAA1671, KIF1B, KIF20B, KLHDC4, KMT2C, KMT2E, KPNA2,
KPNB1, LARGE1, LARP1B, LARP4B, LCLAT1, LDLR, LDLRAD3, LGALS3BP, LITAF, LRIG1, LRMDA, LRP1B, LSM4, MACF1, MACROD1, MACROH2A1, MAGI3, MAN2B1, MAP3K1, MAP3K20, MAP4, MAP4K4, MARK3, MAST2, MCM3AP,
MED13L, MEIS2, METTL15, MGA, MGMT, MICU2, MIDEAS, MKI67, MMS19, MREG, MRPL30, MRTFB, MSI2, MYBL1, MYDGF, MYO16, MYO6, NAA25, NASP, NCAPD2, NCAPG2, NCOR1, NDUFAF2, NDUFB1, NDUFS1,
NEBL, NECAB1, NF2, NFAT5, NFIB, NFX1, NLK, NOP56, NOP58, NOTCH2, NPDC1, NPRL3, NR2F2, NR3C1, NR6A1, NRIP1, NRP1, NSD3, NSMCE2, NTN1, NUP133, NUP153, NUP210, NUP214, P4HB,
PABPC1, PACS1, PAFAH1B1, PAICS, PALLD, PARD6B, PARP14, PAWR, PBX1, PCCA, PCDH7, PCM1, PDCD6IP, PDIA6, PDS5A, PDXK, PICALM, PIK3C2B, PIK3R4, PITPNB, PKIB, PLCB1, PLCB4, PLEC, PLXNA4,
PMEPA1, PMS1, PNISR, PNPT1, POLR2A, POM121C, PPA1, PPIB, PPM1E, PPP1R10, PPP1R13L, PPP3CA, PREX1, PRKCE, PRKDC, PRR11, PRRC2B, PRRC2C, PRXL2A, PTPN11, PTPRG, PUS7, QKI, QSER1, RAB6A,
RABEP1, RAD17, RAD21, RANBP17, RAPH1, RARS1, RASEF, RBBP6, RBM39, RC3H2, RCL1, RFX7, RGS3, RHPN2, RILPL1, RMND1, RMND5B, RNASE3, RNF130, RNF149, RNF19A, RNF38, ROCK1, RORA, RPL14,
RPL18A, RPL28, RPL39, RPL4, RPL8, RPLP0, RPLP1, RPN1, RPRD2, RPS10, RPS2, RPS21, RPS24, RPS28, RPS3, RPS6KA5, RPS7, RTN4, RUNX1, SAP30BP, SCARB1, SCARB2, SCD5, SCMH1, SEMA3C,
SEPHS1, SERINC1, SERPINA2, SETD5, SGCG, SGPP1, SH3RF1, SHANK2, SHROOM2, SIL1, SLC12A9, SLC1A5, SLC25A25, SLC25A3, SLC38A12, SLC38A2, SLC44A1, SLC4A2, SMAD3, SMARCC1, SMG6, SMIM44, SMURF1, SMYD2, SMYD3,
SNX1, SON, SOX4, SPCS3, SPOP, SPSB1, SRGAP1, SRGAP2, SRP54, SRPK1, SS18L1, STAT1, STK24, STX5, SUCO, SULF2, SUPT16H, SUSD1, TACR1, TAF1, TAF3, TANC2, TAPBP, TASOR2, TATDN1,
TBC1D9, TCF7L2, TCOF1, TEAD1, TENM3, TET2, TEX14, TFF1, TFRC, THADA, THBS1, THEM4, TIAL1, TIAM1, TIMELESS, TLK2, TLN1, TMED10, TMEM132A, TMEM178B, TMEM209, TMEM245, TMEM87B, TMF1, TNPO2,
TOP2A, TOP3A, TPD52L1, TPM1, TPM4, TPX2, TRA2A, TRIM37, TRIM44, TTC17, TUBA1B, TUBB, TUBD1, TUT7, UBA2, UBAP2, UBE2E3, UBXN2A, UTRN, UVRAG, VAC14, VANGL1, VAPA, VASP, VGLL4,
VMP1, VPS13A, WDR4, XPO1, XPR1, XRCC3, XRCC5, XYLT1, YES1, YWHAE, ZBTB35, ZC3H14, ZC3H15, ZFHX3, ZNF146, ZNF148, ZNF217, ZNF431, ZNF678, ZNF800, ZNF91, ZNRF1, ZSWIM6

Gene list: MCF7 SELISISTAT 1ΜM 24H
